Down-regulated Genes In Pons Of YAC84Q Tg(hATXN3) Mice GSE117605
Mus musculus, Enrichr library HDSigDB Mouse 2021

Study: GSE117605
Set type: gene signatures collected for Huntington's disease research
Resource: https://www.hdinhd.org/

Genes (1218):
Abcc9, Abhd14a, Abi3bp, Abra, Acd, Acot13, Acta2, Adamts6, Adgrl4, Adgrv1, Adhfe1, Adnp, Aff2, Agbl1, Agpat2, Aif1, Aig1, Ajap1, Akap5, Akap9, Akirin2, Alas1, Alas2, Alg11, Alg3,
Alkbh6, Alkbh7, Alms1, Angpt4, Angptl3, Ankdd1b, Ankef1, Ankib1, Ankrd12, Ankrd17, Ankrd29, Ankrd34b, Ankrd34c, Ano3, Antkmt, Anxa3, Aoc3, Apbb2, Apc, Apex2, Apoa1, Apoc1, Apoo, Appl2, Aprt,
Arc, Arfgef3, Arg2, Arglu1, Arhgap10, Arhgap6, Arhgdig, Arhgef18, Arhgef33, Arhgef39, Arid1a, Arid2, Arl6, Arl8b, Arpp21, Asap2, Ascc3, Ash1l, Aste1, Asxl3, Atad2, Atad2b, Atat1, Atf2, Atg10,
Atg12, Atn1, Atp11c, Atp1b3, Atxn2, Axin2, B3gnt5, B9d2, Bambi, Barhl2, Basp1, Baz1a, Baz2b, Bcl2l15, Bex1, Bhlha15, Bicd1, Bicra, Bloc1s1, Bloc1s4, Bmi1, Bmp2k, Bmp7, Bmpr2, Bmyc,
Bnc2, Bola3, Bptf, Brca2, Bri3, Brwd3, Bsn, Btbd16, C1ql1, C1qtnf2, C2cd4d, C5ar1, C8g, Caap1, Cabyr, Cacna1f, Cacng3, Calb1, Calca, Cald1, Camk2n2, Camk4, Camta1, Caps2, Capzb,
Card19, Carmil1, Cartpt, Cat, Catsperz, Cbll1, Cbln3, Cbr1, Ccdc146, Ccdc15, Ccdc169, Ccdc171, Ccdc18, Ccdc183, Ccdc28b, Ccdc3, Ccdc38, Ccdc59, Ccdc66, Ccdc74a, Ccer2, Cck, Ccl11, Ccnb1, Ccnd3,
Ccnk, Ccser1, Cd180, Cd248, Cd28, Cd300e, Cd300lf, Cd33, Cd68, Cd79a, Cdca4, Cdh12, Cdh3, Cdk12, Cdk2ap2, Cdk6, Cdkal1, Cdkl5, Cdr1, Ceacam2, Cenpf, Cenpi, Cenpu, Cenpv, Cenpx,
Cep112, Cep162, Cep20, Cep290, Cep295nl, Cep350, Cep76, Cep85l, Cfap126, Cfap300, Cfap46, Cfap47, Cfap69, Cfp, Chchd10, Chchd5, Cherp, Chga, Chic1, Chn2, Ciao2b, Cibar2, Cisd1, Cisd3, Cited1,
Ckap2l, Cldn4, Cldn8, Clec2l, Clock, Cltc, Cmtm5, Cmtm7, Cmya5, Cnksr2, Cnot3, Cnot4, Cnpy1, Cntn5, Cntn6, Coa3, Coch, Comtd1, Cops9, Coq4, Corin, Coro1b, Coro6, Cox20, Cox5a,
Cox6a1, Cox6c, Cox7a2, Cox7b, Cox7c, Cox8a, Cpa4, Cpa6, Crat, Creb3l1, Creb5, Crebbp, Creg1, Crip3, Cript, Crls1, Crtam, Cryaa, Cryab, Csmd1, Csmd3, Csnk2a2ip, Csnk2b, Cst3, Cthrc1,
Ctnna3, Ctnnd2, Ctxn3, Cxcr2, Cybb, Cyp24a1, Cystm1, Dalrd3, Dap, Dcakd, Dcc, Dcdc2b, Dcdc2c, Dcst1, Dctd, Dctpp1, Dcxr, Ddi1, Ddt, Ddx59, Depdc1b, Derl3, Desi1, Dexi, Dgka,
Dgkh, Dhrs3, Dhtkd1, Diaph3, Dkk1, Dlx3, Dlx6, Dmd, Dmrt3, Dmxl2, Dnah11, Dnajc21, Dnajc24, Dnajc4, Dnttip2, Dock11, Dpcd, Dpm3, Dpysl2, Dst, Dtnb, Duoxa1, Dusp10, Dut, Dynll1,
Dynlrb1, Dynlt5, Dzip1, Ebf1, Edf1, Eef1akmt1, Efcab5, Efna1, Efna2, Eif3k, Eif4ebp1, Eif5b, Elavl4, Elk4, Ell3, Elmod1, Elob, Elof1, Emcn, Endog, Eng, Entr1, Ep300, Epas1, Epb41l5,
Epha6, Ephx4, Epsti1, Epyc, Erbin, Erc1, Ercc1, Erfe, Eri1, Esrp1, Etaa1, Ethe1, Eva1b, Evi2, Exoc4, Exoc6, Exph5, Ezhip, F2rl2, Fa2h, Fam107a, Fam135a, Fam135b, Fam178b, Fam186a,
Fam193a, Fam221b, Fam227b, Fam50a, Fam89b, Far2, Fat2, Fat3, Fat4, Fau, Fbrsl1, Fbxl16, Fbxo4, Fcgr2b, Fdx2, Fer, Fgd4, Fgf10, Fgfbp3, Fgfr3, Fhl2, Fign, Filip1l, Fli1, Fmc1,
Fmn1, Fn1, Foxc1, Foxd1, Foxf2, Foxj3, Foxp1, Foxp2, Foxq1, Fstl4, Fth1, Fut8, Fut9, Fxyd1, Fxyd2, Fxyd5, Fxyd7, Fyb2, Fzd3, G6pc3, Gab3, Gabbr2, Gabra6, Gabrb1, Gabrd,
Gabrg3, Gabrr2, Gadd45gip1, Gal, Gamt, Gas1, Gas2l3, Gatad2b, Gchfr, Gcm1, Gcnt7, Gde1, Gdf10, Gemin7, Gfra2, Gfra4, Gfy, Gigyf2, Gin1, Gins2, Gjb2, Gjb6, Glcci1, Gli2, Gli3,
Glipr1, Glis1, Glis3, Glrx5, Gnai2, Gnas, Gnat1, Gnaz, Gng13, Gng3, Gng5, Golgb1, Golm2, Gp1bb, Gpc6, Gpr139, Gpr151, Gpr171, Gpr183, Gpr4, Gpr75, Gpr82, Gpr88, Gprin3, Gpx3,
Grik2, Grin2a, Grin2b, Grina, Grk1, Grn, Grp, Grpr, Gsdma2, Gsta13, Gstm2, Gstp1, Gtf3a, Gucy1a2, Gypa, H2ac19, H2ac20, H2bc14, H2bc21, H3c13, Hacd1, Has2, Hcfc1r1, Hcn1, Hdac9,
Hecw1, Helz, Herpud2, Hes3, Hgs, Hif1a, Hif3a, Higd1b, Hint1, Hipk2, Hivep3, Hlx, Hmgcs1, Hmx2, Hnf1b, Hoxa5, Hoxb4, Hoxb5, Hoxb6, Hoxb7, Hoxc5, Hpcal1, Hrct1, Hrob, Hs3st3a1,
Hsd17b2, Hsd3b9, Hspb1, Hspb6, Hspb7, Htr2a, Htr2b, Hykk, Hypk, Id3, Idh3g, Idi2l, Idua, Ier5l, Ifitm10, Ifitm2, Ift20, Ift43, Ift70a2, Igf2bp3, Igfbp7, Igflr1, Igsf9b, Il12a, Il16,
Il18, Il18bp, Il2, Il20rb, Il33, Il36g, Imp3, Inka1, Ino80d, Insl5, Iqcj, Iqck, Irak1bp1, Irf6, Iscu, Itgbl1, Itpr1, Jmjd1c, Jun, Kansl1l, Kcna2, Kcng1, Kcnh5, Kcnh7, Kcnip3,
Kcnj16, Khdrbs3, Kif24, Klf12, Klf2, Klf3, Klf5, Klhl10, Klk6, Kmt2c, Kmt2e, Kmt5a, Knl1, Krt28, Krtcap2, Ktn1, Lama4, Lamp2, Lamtor3, Lamtor5, Lbhd1, Lcp2, Leng9, Leo1, Letm2,
Limd2, Lin7a, Lin7b, Lingo2, Lmo2, Lnpep, Lpp, Lrba, Lrch3, Lrrc17, Lrrc18, Lrrc19, Lrrc39, Lrrc7, Lrrc75a, Lrriq1, Lrtm1, Lsm1, Lsm2, Lsm7, Lst1, Ltbp2, Lxn, Ly6g6e, Ly6g6f,
Ly86, Ly96, Lyrm1, Lysmd2, Mageb16, Mal, Mall, Malsu1, Maml2, Mamld1, Map1b, Map3k7cl, Mapk6, Marchf11, Marf1, Mast4, Mbd5, Mcc, Mcidas, Mcmbp, Mcts2, Mdga2, Med21, Med26, Med29,
Med30, Megf11, Mest, Mettl21c, Mettl23, Mettl27, Mfap3, Mfap4, Mgmt, Mgp, Micall2, Mki67, Mlip, Mmaa, Mmachc, Mmp12, Mmp13, Mmrn1, Morn2, Mpc2, Mpig6b, Mpp4, Mrpl15, Mrpl30, Mrpl34,
Mrpl53, Mrpl54, Mrps15, Mrps2, Mrps24, Mrps6, Mrtfb, Msh5, Msra, mt-Co2, mt-Cytb, mt-Nd2, mt-Nd3, mt-Nd4l, mt-Nd5, mt-Nd6, Mterf3, Mtx1, Muc6, Mucl3, Mustn1, Mybpc3, Myct1, Myh11, Myh7,
Myl9, Mylk4, Naa38, Naalad2, Nab1, Nabp2, Nasp, Nav2, Nbeal1, Ncam1, Ncapg, Ncoa6, Ncor2, Ndnf, Ndst2, Ndst3, Ndst4, Ndufa12, Ndufa6, Ndufab1, Ndufaf2, Ndufaf4, Ndufaf6, Ndufb7, Ndufb8,
Ndufc1, Ndufs7, Ndufs8, Ndufv3, Neb, Nedd8, Nefh, Nefm, Nenf, Neto2, Neurod1, Neurod2, Nexn, Nf1, Nfat5, Nfia, Nfkbib, Nipbl, Nlgn1, Nme1, Nmrk1, Nop10, Npas2, Npas3, Npat,
Nppc, Nptx1, Npy, Npy4r, Npy5r, Nr2f1, Nr4a2, Nrg1, Nrg3, Nrk, Nrn1l, Nrxn1, Nrxn3, Nsmce4a, Nt5c, Nt5dc2, Ntan1, Ntm, Ntsr1, Ntsr2, Nufip2, Nup214, Nup43, Nup98, Nxpe2,
Nxt1, Ocstamp, Ogn, Olfm1, Olfml2a, Olig2, Omd, Onecut1, Onecut2, Onecut3, Opn3, Opn4, Oprm1, Optc, Orc6, Ormdl2, Oscar, Osgin1, Osmr, Otos, Ovol1, P2ry14, P4ha3, Pabpc1l, Pabpc5,
Pacc1, Paip2, Palmd, Papolb, Parp2, Pax8, Pbdc1, Pcbd2, Pcbp3, Pcdh11x, Pcdha6, Pcdhb17, Pcdhb22, Pcdhga7, Pcdhgb1, Pcgf1, Pcgf6, Pclaf, Pclo, Pcm1, Pcp2, Pdap1, Pdcd5, Pde5a, Pde6a,
Pde6g, Pde6h, Pde8a, Pdgfa, Pdia4, Pds5a, Pdzd9, Penk, Perp, Pf4, Pfdn5, Pglyrp1, Phf14, Phf6, Phykpl, Pibf1, Pik3c2a, Pik3r5, Pilrb2, Pitpnb, Pkp2, Pla2g12a, Pla2r1, Plagl1, Plcb1,
Plcb4, Plec, Plekha5, Plekhn1, Plin4, Plp1, Plpp3, Plpp4, Pmp22, Pms1, Pno1, Pnpla2, Podxl, Pogz, Polq, Polr2a, Polr2c, Polr2i, Pom121, Pop7, Pou3f2, Pou4f1, Pou6f2, Pp2d1, Ppa2,
Ppargc1a, Ppargc1b, Ppbp, Ppdpf, Ppfia2, Ppp1r17, Ppp1r1a, Ppp3r2, Pradc1, Prdm5, Prdm8, Prdm9, Prelid1, Prickle4, Prima1, Prkdc, Proser1, Prpf40a, Prr15l, Prr36, Prrc2c, Prxl2a, Psma2, Psmc3ip, Psmc4,
Psmg4, Ptbp2, Ptchd1, Ptchd4, Ptgds, Ptges3, Ptpn22, Ptprd, Ptprq, Ptrhd1, Pxk, Pyy, Qrich1, Qser1, R3hdm1, R3hdm2, Rab4a, Rab5a, Rab5if, Rad50, Rad52, Rad9b, Ralgapa1, Ramp2, Ranbp9,
Raph1, Rapsn, Rara, Rasgef1b, Rasl10a, Rbis, Rbm33, Rbm38, Rbm4, Rdh5, Reep6, Rere, Rev1, Rev3l, Rfx7, Rgcc, Rgs1, Rgs19, Rgs5, Ric8b, Rif1, Rims2, Rinl, Rln3, Rnf111,
Rnf126, Rnf180, Rorb, Rp9, Rpgrip1, Rpl10a, Rpl13, Rpl14, Rpl17, Rpl18a, Rpl19, Rpl21, Rpl27, Rpl27a, Rpl28, Rpl31, Rpl32, Rpl35rt, Rpl36, Rpl37rt, Rpl4, Rplp2-ps1, Rpp21, Rpp40, Rprd2,
Rps19bp1, Rps20, Rps27l, Rps5, Rpusd1, Rras, Rrbp1, Rtca, Rtl8a, Rtn4r, Rtp3, Rtraf, Runx1t1, Runx2, Rwdd1, S100a11, S100a8, Sack1d, Sack1g, Sag, Sap130, Sap25, Sap30l, Sass6, Satb2,
Sbk3, Scand1, Scaper, Scg5, Scmh1, Scml2, Scx, Sdcbp2, Sec11c, Sec24a, Sec24b, Selenof, Selenom, Selp, Selplg, Sema6a, Septin1, Serpina10, Serpind1, Setd2, Sf3b6, Sfr1, Sfrp5, Sgcd, Sh2b3,
Sh2d3c, Sh3bgrl3, Sh3rf3, Shank1, Shc3, Shisal2b, Slain1, Slc13a1, Slc22a8, Slc26a1, Slc26a3, Slc29a3, Slc35a1, Slc35f4, Slc35g2, Slc38a6, Slc5a12, Slc8a1, Slitrk3, Slurp1, Smad4, Smap1, Smarca1, Smc3, Smpx,
Snai2, Snap91, Snapc3, Sncg, Sntg1, Snx16, Snx3, Sorbs2, Sost, Sox18, Sp100, Sp2, Spa17, Spaca6, Spag8, Spata31f3, Spata33, Spata7, Spata9, Spdya, Spta1, Srgap1, Srgn, Srm, Ss18l2,
Ssc5d, Sst, St3gal6, St6galnac2, Stac, Stag1, Stap2, Stard6, Stk3, Stk32a, Strn3, Stx11, Stx19, Sult1a1, Sumo3, Svep1, Swt1, Sycp2, Syn1, Syn3, Syne1, Syne2, Syt10, Tacr1, Taf10,
Taf9, Tagln2, Tanc2, Taok1, Tas1r3, Tasl, Tax1bp1, Tbc1d19, Tbck, Tbxa2r, Tcea3, Tcf7, Tcp11l1, Tenm4, Tent2, Tet2, Tex15, Tex47, Tfap2a, Tfg, Tg, Tgfa, Th, Them4, Thoc7,
Timm10, Timm8b, Tipin, Tlcd2, Tlcd3a, Tm2d1, Tm4sf20, Tma7, Tmed3, Tmem108, Tmem150b, Tmem154, Tmem158, Tmem160, Tmem258, Tmem35b, Tmem45a, Tmem60, Tmem82, Tmsb10, Tomm6, Tox2, Tpgs1, Tpt1, Tra2a,
Trex1, Trim40, Trim59, Triobp, Trir, Trmt112, Trmt1l, Trnp1, Trpc6, Trpm6, Trpv3, Tspan18, Tspear, Tsr3, Ttc9b, Ttn, Txlng, Tymp, Tyms, Tzmp1, Uba52, Ubald1, Ubc, Ube2e1, Ube2e3,
Ubn2, Uchl5, Uimc1, Unc13d, Upf2, Upf3b, Uqcr10, Uqcrb, Uqcrq, Usf3, Ush2a, Usp2, Usp50, Uts2b, Vax2, Vcan, Vegfb, Vip, Vkorc1, Vmac, Vps13b, Vps25, Vps37a, Vsig8, Vstm4,
Wasl, Wbp1, Wdcp, Wdr44, Wdr89, Wfikkn1, Whamm, Wipf3, Wnk1, Wnt10a, Xkr4, Xkr6, Xkrx, Xpa, Ybx3, Yif1b, Ylpm1, Ypel3, Zbed6, Zbtb20, Zbtb6, Zc3h14, Zc3h6, Zcrb1, Zdbf2,
Zdhhc21, Zdhhc22, Zfand5, Zfand6, Zfhx3, Zfhx4, Zfp14, Zfp2, Zfp36l2, Zfp37, Zfp957, Zfr, Zgrf1, Zic5, Zkscan1, Zmat1, Zmiz1, Zmym2
